# SLC16A5

Organism: Homo sapiens
Source: CM4AI KOLF21J CRISPRi Gene Perturbation Atlas, Harmonizome

Up-regulated genes (230):
NPIPA7, PDZD9, SLC22A17, GPR61, G6PC1, DNASE1L1, FOXP2, POTEI, SPATA4, SESN1, LMX1A, MAB21L2, TMPRSS12, NYX, GABRA6, PBXIP1, NPPA, SYNGR4, PPP5C, NPSR1, OR6C1, SERPINC1, RGS9BP, TM4SF20, WDR43,
CDHR4, SPATS2L, CCDC27, RAB27A, CBLIF, DKK2, C11orf97, RPE65, DNAJB13, PIWIL4, KRR1, SPINK9, PRSS12, GCM1, CPA4, TRPC7, ZDBF2, GHRHR, RNF17, RXFP1, ZNRD2, RRAD, CFAP141, HEATR9, TNFRSF13C,
TSPAN16, CYBRD1, GPRC5A, ZNF180, SLC6A18, UBR3, SLC25A41, RTL5, C8orf58, DYTN, TAF9B, NGB, TSHB, LRRIQ4, ACSM4, RSPH10B, TNFRSF6B, SIM2, ICAM5, GADD45GIP1, STAB2, GZMM, MAGEA2, LHX5, DMP1,
MACF1, CTAGE9, TEDDM1, NWD2, PGK1, LGSN, PKD2, APOBEC3H, ECPAS, TAFA3, LENEP, LMOD2, FSAF1, TCP1, TRADD, ALDH6A1, GJC2, SPINK8, SPMAP2L, H2AC1, NR2F2, ABCC11, GAB4, VEZT, PODXL,
PCDHGA11, CALML6, DLL4, SOX30, RSPH10B2, KRCC1, KCNA2, SPOCK2, HECTD3, VN1R1, IL12A, PIM1, GINM1, CCDC38, DBH, CCT6B, GUCY1A1, NKPD1, PCDH8, DLK2, ANO3, WFDC8, VWA1, CRIP2, TNFSF10,
AMHR2, AQP1, C9, ZNF396, SGO2, FOXP3, GUF1, ZIC4, BTNL9, A1CF, PANO1, SLC52A1, RPS6KB1, LRRC25, APOC4, TXLNB, SEMA6C, CLCNKA, C3AR1, DEFB134, TRPC1, FMNL1, RBBP8NL, POSTN, RUFY4,
RUMY3, PDAP1, MYO1G, HSD11B1, PCDHB9, AHSG, HMGCS2, PPP1R3G, SEC14L3, FMO2, ZNF770, XKR3, RC3H1, STK35, TRMT9B, STK3, ACP4, ACKR1, OR1B1, CFAP97D1, PUDP, LMAN1L, KLRF2, LPGAT1, CMPK2,
DNPEP, HIBCH, SLC17A3, BORCS6, ELP2, CLDN2, LGALS4, PRR12, LAPTM5, SCX, TAS2R42, BTBD7, SOHLH1, RLBP1, PAQR8, TREX2, CPED1, FXN, MTMR10, AGXT2, KRT86, FUZ, KCNJ5, TPRX1, ANKRD22,
TSPAN8, LTF, GATA6, ADAM2, GZMA, SPSB3, LCN12, AVP, RPS10, SCGB1A1, TRPV3, ALDH8A1, LRRC20, NPIPB8, ANXA5, TUBA3E, PPBP, NUS1, NOMO1, GATA1, EPCIP, PHF23, B4GALT2, LY6G6D, SLC12A3,
NOTCH2NLR, KLHL4, CFAP107, GALNT5, DIPK2B
